# GSE157894 2 V 3 CYSTINE HUMAN

Organism: Homo sapiens
Source: Enrichr library RummaGEO DrugPerturbations 2025
Set type: genes differentially expressed after treatment with a drug or compound
Resource: https://rummageo.com/

Up-regulated or higher (359):
IRF6, C11orf52, ZNRF3, RIBC2, CNTNAP2, TRIM47, NEBL, CFAP418, OR51I2, RHBDF2, TRIM72, LRP1B, MUSK, LHX2, CECR2, NXN, LDAH, SLC16A5, ZNF280A, CCDC92, CDC42EP3, PAPSS2, DHX40, PITPNM3, ESRP1,
HOOK1, BARX2, FKBP1B, EGFR, CHRNB4, APOBEC3C, NRG2, DPY19L1, GSTO2, EXPH5, CKB, ACSL5, CD109, NAT14, AKR1E2, F2R, ZNF385B, CNKSR3, OSMR, PARM1, SOWAHA, EPAS1, CNTN1, SYTL2, ECHDC3,
SUSD2, SETDB1, TPBG, ADGRE2, ID2, MS4A15, HS6ST2, ABCA7, TUBB4A, ZNF395, SPINT2, PLOD2, DMKN, KRT8, CYB5B, SH2D3A, MALL, CLCN4, QKI, PIK3R5, PLCB3, KLF5, CLDN9, SEMA6B, SLC1A3,
TCN2, SCML2, CLDN4, MPRIP, NPC2, ODAD2, ITGA9, TMOD3, AVPR2, CAV2, KLK6, EPCAM, HYCC1, JUP, TP53, C1orf210, VPS35L, F5, SYNCRIP, UBE2E2, AXIN2, TBC1D8, KCNG1, C5orf63, ART5,
MYORG, FXYD3, FAM184A, PROM2, MMACHC, MYO1D, MAGEB2, ARHGEF3, PTH2, SYN2, ZNF280B, CTNNBIP1, XKRX, RIPK4, SLC44A3, GTSF1, CARD10, PDLIM1, NKX3-2, ZNF518B, GALNT12, CADM4, CHSY3, SDC3, TNS1,
F11R, ATP2B1, BCL9L, GABRE, COBL, NHSL3, TRIM10, VWF, AMOTL1, DHCR7, ELAPOR2, KCNG3, NT5DC1, KCNC3, ENAH, RPE65, FAM120B, KLRC2, MPZL2, DOC2B, KLHL13, TUBB3, MAGED4, RGS2, ARHGAP12,
CRLF1, STK39, FLOT2, HLA-DMB, LPAR5, SSTR5, FAM168A, RTN4RL1, RNFT2, LIPH, MYOF, ZCCHC14, CUL4B, GOLGA8N, ZNF652, DST, TCF7L2, PLPPR4, SERPINB5, TET1, CFAP65, HMGCR, PM20D1, SACK1B, CYP1B1,
MSN, PDLIM3, RAB25, JPT1, PPP3CA, PSD3, NLRP4, KRT32, EDNRA, GM2A, DSPP, PTPRU, TCEA3, CTNND1, EMX1, EREG, PLPP6, AKAP12, FGF19, RBP7, SRPX, ANO4, KRT39, SOD1, SCD,
SCNN1A, LDB2, PRIMA1, DTX1, CDH22, HMMR, SLC6A17, GPX4, ZBTB7C, PLCXD2, SOX18, PACRG, CCDC121, SMTNL2, EIPR1, ARHGAP24, FHIP1A, WASF1, TRIM6-TRIM34, BTN3A1, PTK7, RBM47, WDTC1, CTSV, RBP1,
PKP3, DCBLD2, PCDHB16, GUCY1A2, OTC, SLC8A2, RPS6KB1, CSPG4, PADI3, CEP78, B3GNT3, RAB26, IGSF3, SMOX, CPOX, SNTB2, FSCN1, ITPRID2, CDC42EP4, DLAT, ZNF304, ITM2C, PHLDB2, VCL, SLC7A8,
SMC6, DENND1C, SHMT1, PTPRM, ERBB3, RSPO4, ADGRL1, ITGA3, DDR1, TJP2, CRYZL2P-SEC16B, LLGL2, COL4A6, MTCL2, HLA-DRB1, HTR7, YBX2, ABCB1, TMEM92, UBQLNL, VPS41, LGALS3BP, ST6GALNAC5, PERP, KDF1,
ARL4D, DUOXA1, CHST2, USP48, FRZB, GABRG2, TM4SF18, CARMIL1, ITGA6, UBE2H, NAV1, SYNM, HLA-DRB3, SUSD3, OR51B2, SIX3, KIAA0930, FZD2, ZMYM4, MYH10, CFAP57, EIF5B, PLXNB2, TXNRD3, CDH15,
HEXD, AP1M2, SLC35F3, CXADR, HSBP1, FUOM, SOWAHB, LANCL3, PLA2R1, SULT4A1, ADGRV1, MFNG, THRB, PRKAR2B, MYLK, HBG2, GRHL2, GPRC5B, CSAG3, PDE4B, ZNF274, ORM1, NALF2, C1QL1, MYO5C,
ADGRA2, COCH, LYNX1, CD22, H3-3B, CD164L2, EOMES, MYZAP, LANCL1, BMP8B, DISP3, PXDC1, FERMT2, SOCS6, NPEPPS, DGLUCY, CXXC4, EMP2, EPHX1, NAPSA, MYO5B, FAM20C, ABHD17C, TMEM178A, MOCS1,
SLC52A3, SLC44A1, GNAI1, CHDH, SNN, NKX1-2, ANKRD10, ALDH3A2, AP1S3

Down-regulated or lower (407):
DBNL, BRD4, EIF2S2, FYRD1, SERPINB8, AGBL2, SLC25A25, TOR1AIP1, DCDC2, ALKBH3, ZNF710, OPCML, SEC11C, MMP14, HAX1, SARS1, PDE4D, SYNGAP1, CMTR2, LPIN1, C9orf78, GNPNAT1, RPS5, TPP2, TECPR1,
SHMT2, ARHGAP22, B3GAT1, SERP1, REXO4, NCS1, WDFY2, ACAP2, AXL, GTF2H1, HRNR, UBE2J1, HEXA, RBM28, UAP1, SMARCA2, BEST3, STK10, OSBPL2, NUDCD1, TMED5, TPM4, STAT5B, CNOT2, SLC25A4,
PARD3, ERP29, RAP1B, CAMK2N1, PHAX, SNAPC5, LRRC8D, EIF4EBP1, PLAG1, GTPBP2, SSR3, TUFT1, IL32, SCAMP5, SLC38A1, DUSP16, BCL10, SERINC3, RPS10, MBD1, FRMD4A, CDK17, DYNLRB1, TCEA1, PRNP,
IFI16, SLC3A2, DDX43, LTBP3, RECQL, ADTRP, NEDD4, ZNF747, MT2A, TAF13, HADHB, TGIF2, COMMD3-BMI1, FUBP3, RIOK2, ZNF300, FRMD6, SMAP2, ZHX1, GFM2, MT1E, GLRX3, ZEB1, RTN4, ABCA3,
BST2, TAPT1, MED8, ARL8B, SCAF1, TOR1B, BRIP1, FHL2, ZFTRAF1, ARHGEF28, PCDHB5, FMNL3, DMRT2, SLC1A5, ERP44, SH3BP5L, ACSL4, APOBEC3B, GOLGA3, ANXA5, PRKAG2, EFL1, PCNX4, CHD3, SMAGP,
IFITM2, ATP6V1D, GLRX, PSMD8, ARSJ, STAMBPL1, CDKN2AIP, ZNF623, SCCPDH, EEF1D, USP20, RNF220, RIC8A, ITGB1, TIMM9, RAB2A, MAP1LC3B, EMP1, RPS27, BCAP29, TRMT6, MFSD1, MRPL40, FPGS, SEMA7A,
SWI5, MOAP1, TMBIM4, CTSL, DRAP1, RAB22A, ZNF850, LAMA1, TSC1, COX7A2L, GNPDA1, NUDT4, ST6GALNAC4, RNF41, ITGA5, GLE1, TP53INP2, LDHD, MNAT1, GARS1, NT5C3A, WARS1, ERVK3-1, HERPUD1, STK4,
TMBIM6, MPV17, MINDY3, ARTN, IFRD1, SEPHS2, INPP1, TMED3, SHANK1, ZNF32, GLIPR1, RSU1, ACVR1, ZER1, RIOX1, BIVM, LRP12, RPS3, MCL1, PRELID3B, SBDS, ATF6, DOCK4, ATG2B, STRBP,
CD63, GMNN, TNNC1, FLNB, STXBP6, POLE4, PALM2AKAP2, CTTNBP2NL, NRP1, RBPJ, RNF227, EIF4G3, GPT2, TM9SF3, SMIM17, SLC39A14, CCND2, MAX, CRIM1, TWF1, SMURF2, NAA20, HMX3, APH1B, NKX2-5,
GTPBP4, RACK1, CSNK2A2, PCDHB2, ZNF23, SLC12A4, SLC41A1, B4GALT6, GOLGA7, B3GALNT1, FKBP15, KLC3, RPSA2, COQ4, UFC1, BEND7, SCARB2, CHIC2, SGIP1, JUN, OGFRL1, SEC16A, SPTBN2, EGFL7, MAPKAP1,
SH3GLB1, PPP1R3B, PPP3CA, EVI5, SF3B6, CADM1, PER2, ZNF655, RCAN1, BTBD10, IQCB1, HSF1, MCTP1, SAMD4A, PALS2, PLPP5, FAM114A2, TBC1D23, ZNF891, RSPRY1, SIRT2, CFAP45, SELENOT, PHC2, OPLAH,
DRD5, EPRS1, CORO1C, TMEM185B, PPP2R3C, ZNF331, CEBPG, MTDH, PTPN7, KCTD15, ACOT1, RPS16, ZNF391, KIFC3, ZNF527, DCTN2, ZNF345, PPP1R7, OSTM1, UBXN2B, RABGEF1, ZNF189, ASAP1, CSGALNACT2, SLC4A8,
LURAP1L, C2CD2, GNAS, TRIM52, GSTO1, SELENOM, RALGAPB, CORO2B, ITSN2, MORN4, ETS1, MT1X, GATA4, RGS4, HOOK2, NIT1, STRIP2, SLC35E4, THNSL1, BCCIP, PXK, NDUFAF2, CCDC73, SEC24D, RGMB,
EPHX4, NQO2, RPL9, GALNT6, ZNF438, ASB1, SLC7A1, SPSB1, RTF1, DENR, PDPK1, TNIP1, EDF1, GCFC2, ZNF26, SMIM15, SLC2A3, SPRY4, PLCXD1, PRDM8, ALDH2, PFDN2, ZNF697, PODXL2, DYNC2H1,
PLAUR, ARHGEF2, MCFD2, TIMM17B, COPS8, ARLN, NABP1, RIPK2, RAB3IP, SURF6, TEX10, RAB3GAP2, GFPT1, ABL1, RPL32, SIL1, OXR1, FAM221A, LOC102724428, TSEN15, NFKBIZ, ZNF556, ANTXR2, RPP25, PPP6C,
FXYD5, CHMP4B, SLC9A8, FEZ2, MTFR1, CASP4, CALU, ACTN1, SERPINE1, MED10, ZNF718, DDRGK1, LIX1L, VSIG2, BIRC2, MAGED2, ENC1, DNAJB12, MRPL30, SMAP1, VEPH1, ING3, PPP1R18, ZNF567, HNF4G,
SCAF4, ACAA2, AATF, STXBP1, MED22, CCNB1IP1, SCARF1

Study: GSE157894
